SYNM
Homo sapiens, Harmonizome dataset LINCS L1000 CMAP CRISPR Knockout Consensus Signatures

synemin, intermediate filament protein. The protein encoded by this gene is an intermediate filament (IF) family member. IF proteins are cytoskeletal proteins that confer resistance to mechanical stress and are encoded by a dispersed multigene family. This protein has been found to form a linkage between desmin, which is a subunit of the IF network, and the extracellular matrix, and provides an important structural support in muscle. Two alternatively spliced variants encoding different isoforms have been described for this gene. [provided by RefSeq, Jul 2008] (NCBI Entrez Gene Database, 23336)

Link: https://ncbi.nlm.nih.gov/gene/23336
Set type: gene perturbation
Association: gene-gene associations by differential expression of gene A following perturbation of gene B
Measurement: gene expression by L1000 assay

Increased expression (249):
GAPDH GLOD4 KRT14 S100A8 HSPA1A DNAJA3 FABP4 CSTA AKR1B10 TM9SF3 USP7 MME S100P KRT15 CHST15 FXYD3 MT1X ROBO1 NEAT1 EIF5A EMP1 KLK10 SERPINB5 HBB TNS3
PPL DCN KRT23 S100A9 HSD17B2 ANXA1 CFD ARNT2 XIC JAG1 CD163 COL15A1 DSP TM4SF4 JUP ALDH1A1 KRT13 COQ8A AKAP12 EEF1A2 PDLIM5 GPX2 SCD5 TRIM29 IL1R2
EGR1 IRS1 KLF5 MYBPC1 AKR1C1 PSCA CAV2 ALDH1A3 ABCC1 PLEKHM1 IER5 RELB GABRP EPHA2 AKR1C2 FADS3 GREM1 KRT6A DOCK9 RGCC PLXNA1 CLIC5 PERP ELF1 SERPINB2
KANK1 PDXDC1 MCL1 MT2A MT1HL1 MT1E NXN MTUS1 KRT5 PLXNB2 LGALS4 DHRS2 ORC1 OXTR SLC39A14 RABEP2 CA2 IFI27 TP63 FTH1 LAMB3 CCL20 BIK ZFP36L2 ADM
LUM TRIB3 CRYBG1 SUPV3L1 S100A7 MBD2 ARL14 FNDC3B MT1G SYNM DDX3X TWIST1 CIAO3 SLC38A1 REV3L EXT1 GRB7 PELI1 MYH2 RND3 CXCL5 CYP1B1 APOD GOLGA8A CALML5
HMGCS2 KRT7 CTSA SCARB2 TPD52 MOB4 S100A14 ABLIM1 BCL3 SPINK1 STC2 CDH3 LAD1 ADIRF VWF PRG2 ITGB4 MT1M CCN2 HS3ST3A1 RHBDF1 ZHX2 MSLN MEIS2 CYP4B1
NT5E TRIM16 F5 ZNF267 AOPEP MMP19 ADGRL2 ANKRD27 CYP27B1 TGFA MT1F SEC14L1 FOXO1 SPARCL1 ETNK1 PLCB1 UBAP2 CLTB COMT PTPRE AREG PLA2G4A DRAM1 GATA6 HMOX1
NOP53 CRISP3 PIEZO2 MT1H CAV1 MFSD1 RPL29 SLC12A2 SHB RHCG EFNA1 TFAP2C HSPG2 MVP KRT81 ZNF804A SCUBE2 SQLE AADAC EZR VPS51 TMBIM1 NARS1 COL3A1 ALCAM
MYO1B OSR2 PACSIN2 LMCD1 RUNX1 PI3 ARHGEF7 SERINC5 MAGEA3 ACADVL CD14 C1S SPRR1B JMJD6 CES3 KLK11 SS18 RRAD PPP1R15A FILIP1L CYP2C18 SCEL ADAMTS5 SLC16A1 EPS8L1
COL11A1 LMOD1 MYL2 GCNT3 CTNND1 AZGP1 BACH2 ARPP19 DES MYH11 CCL21 GBA1LP ETS2 ELF4 GJA1 HSPH1 EFNB2 MMP7 BIRC3 LIMK2 AKAP1 EMP2 HIGD2A INHBB

Decreased expression (249):
PTK2, SIRT3, MAP7, GNAS, TIMM22, RNF167, SERPINI1, IFITM1, ITM2A, RPS4Y1, CPVL, DNMT3A, OLFM1, ATP8A1, MXRA7, PRKCB, CHKB, FAM30A, TMT1A, HLTF, BIN2, ARMCX2, SLC15A2, ECI2, SORL1,
IDO1, AKR7A2, RETREG1, MAP2K6, CXCL14, CD2, IFITM3, KDM5D, FST, CD81, PROM1, ENPP1, CYFIP2, PCSK1, FXYD2, SMARCA1, QDPR, AKR7A3, NPY, CEBPA, HSDL2, NINJ2, NME4, APOBEC3G, RNASE6,
CTSC, LAPTM4B, IFITM2, BBOX1, PAK1, SLC2A4RG, SELENOP, LGALS1, ANO10, CIT, EXOSC9, AKAP7, IRX5, MTARC1, GALNT11, AURKA, SERPINE2, DHFR, FOLR1, FSTL1, SASH3, RPA3, NEFM, CENPU, PRKACB,
SLCO4C1, LY6E, IKZF1, BIRC5, CD8A, ADI1, NUSAP1, TRIP6, SPINT2, TPM4, IFI44L, KPNA2, DEGS1, ANXA6, MEA1, ADAMTS1, TRMT5, GLO1, NRGN, KIF20A, COL9A3, SEL1L3, DNAJC12, GPX1, PRKAR2B,
EIF1AY, CRLF1, SC5D, PGAM1, RHOB, BIN1, GLIPR1, HSD17B8, OAS1, CST7, CGA, PIMREG, SPINK2, HCP5, CCNA2, ASCL1, NETO2, SORD, FYB1, PRUNE2, SLC47A1, CDKN1C, HOXC10, WFDC2, ITGAL,
LPAR1, ERAP2, LSM2, SNX10, STX1A, IPCEF1, BST2, SNHG14, PTP4A2, ASRGL1, CD84, DNMT3B, OCRL, SKP2, SELL, CRYL1, OGDHL, CSGALNACT1, ARAP2, PARM1, DEAF1, TBL1X, FKBP9, NQO2, CBR4,
PCP4, LSP1, POLG2, ADD3, AMACR, MAST3, TADA2A, PTTG1, CTSW, SERPINH1, ZNF226, SEMA4D, CITED2, ID2, UBE2C, LIMA1, LY9, DDX3Y, CARMIL1, ESYT1, IL17RB, NUP107, TEX30, TMEM126B, CAPZB,
PLAAT4, RNASEH2A, HMGB2, ABCC4, PITPNC1, SMYD3, THYN1, SPA17, RAMP1, CAMK1, LRP2, CLIC4, GCA, POLR2D, TAF10, HMMR, LCP2, CD99, CTR9, CA11, IGFLR1, GPR37, DCP2, HPF1, PLAAT3,
LTA4H, IFI44, CBX3, PRPF4, RNF130, IL16, STMN1, SPATS2L, NFE2, APOBEC3B, MAGED1, PIP4K2A, WWTR1, CD69, DPY19L1, ALDH1A2, PAIP2B, GSTM3, CCNF, PRDX4, SALL2, FCER2, GZMK, BSPRY, FASN,
C11orf21, FBP1, PECR, AGT, STK17A, EVI2A, MBD1, ARMCX6, KCNS1, TENT5C, EMP3, TMBIM4, PGGHG, DIXDC1, PRIM1, CD3D, TPK1, HOXC6, DAB2, GAP43, CDCA4, AGPAT1, YPEL1, PEBP1
